Organism: Homo sapiens
Source: Enrichr library L1000 Kinase and GPCR Perturbations
Set type: genes differentially expressed after knockdown, knockout, mutation or overexpression of the named gene
Resource: https://clue.io/

Up-regulated or higher (300):
SPI1, RHBDL1, KCNAB2, DKFZP434A062, ACHE, URB1, DOC2A, KCNA10, WWP2, HOMER1, MAFK, LPAL2, SIGLEC1, RPS23, NACA2, TRIM31, CDC40, CCL16, ZNF343, ADAT1, TPT1, PCNX2, TBC1D29P, HNF4G, ZNF460,
ZBTB40, EIF1B, ASMT, OSBPL7, HTR2C, GSTT4, LOC100508797, PRKCG, CTIF, SPAST, GDPD5, GHR, CSF3, P2RX5, GNPAT, PNLIPRP2, CPPED1, WSCD1, NRG2, MSI1, ARFGEF2, TBX1, FRK, PIPOX, KMT2D,
EIF5A, MAPK11, MMP16, RBBP9, ANKS1B, H2AC4, OPN1SW, RAD52, CXXC1, SLC12A4, TGFBRAP1, CYP2A7P1, PCDHGA1, NUP155, PLA2G4C, ZSCAN5A, TIMM23, CLEC3B, PPARA, TRAPPC8, MBNL2, TUBGCP5, ZSCAN2, ACKR5, XYLB,
PRELID3B, MYT1, ART4, MYH15, ABCB8, THRA, WDR74, MAGI1, RPS12, PSPH, SFI1, SDHD, SMAD2, CDK5R2, CAMK2B, KRTAP4-7, EOGT, SNAP91, REV3L, HTR5A, GPR157, ARHGEF26, WRNIP1, CRYBA4, JAK2,
PIK3R4, CCT8, DLC1, AMELY, FAM222B, ALDH7A1, KIF25-AS1, ADAM22, FBXO41, ZC2HC1C, H2AC15, CPNE6, ASIC3, CACTIN, C14orf132, KCND2, ATP9B, PPP2CB, BRF1, ARHGEF15, STMN3, SCTR, CORT, MAGEB4, REPS1,
UNC5C, SLC25A30, MRPS11, KCNC2, RBFA, MGC2752, HNF4A, KCND1, DENND5B, LOC440792, MAMLD1, DCAF13, TXNL1, AFDN, ZNF614, ITPKA, PLCH1, PDE12, OR3A2, CCT8L2, TAPBP, FRMD1, SNORA21, MCOLN1, CRYGC,
AJAP1, XCR1, AANAT, RGS6, SCN11A, WAPL, FBL, CIDEC, CASKIN2, PEX16, HADHB, IP6K1, ELP6, H2BC3, ZKSCAN5, ATP6V1G2, IFNA6, KCNJ10, MAPK8IP1, MED24, RASSF1, KCND3, PDPR, DENND5A, RPGR,
H1-4, EEF1G, AKR1C4, TSR1, BMP6, MCF2, GAS2, PCDHA2, PMS2P2, CPEB3, LIMK1, H4C7, PPM1A, KRT3, SMIM14, GCN1, DELEC1, FAM120C, SLC6A11, ADSS2, ATP2B3, ATPAF2, ZNF408, CACNA1G, CHD7,
SIKE1, ABHD18, ST8SIA5, PSMD11, DTX3, GOLPH3, PPRC1, MYCT1, MYF5, ARHGEF12, NTRK3, ARHGEF11, S1PR1, ZNF492, H3-4, PLCB2, MLLT1, ZIC4, CHRNE, OR2W1, ANKMY1, SHQ1, CYRIB, MIEF1, HCG4B,
SUV39H2, FOXD2, PHAF1, TPGS2, ZFP69B, CHRNG, H1-6, GALR1, DOT1L, NOP16, DDX19A, FBXW4P1, TRAF3IP3, MADD, SPIDR, FAABTP, WDR25, TUBA8, BMPR1A, FJX1, POM121L9P, AVPR2, PPP4R4, SLC12A3, NEURL1,
CCDC85B, RXRB, MTRF1L, SLC7A2, TBC1D22B, KAT5, POLR2A, SMYD2, ZSCAN12, MLNR, ARID4B, KBTBD4, SRI, PRKN, POM121, VPS4B, CCNK, OR10H1, KCNK12, FXYD7, CHCHD3, ABCC2, EXOC6B, LILRB5, ADAMTS5,
ZNF696, IFNA2, RNF216, FBXL18, TMEM238L, SNHG20, NUP54, MEF2D, GRTP1, SLC2A4, LOC100130331, SLC49A3, ADCYAP1R1, FDXR, ZNF391, SMG7, GPR4, LBX1, PDZD7, DTNB, SLC22A3, C4BPB, TEC, SMAD6, RPL21

Down-regulated or lower (300):
CCS, DPY19L4, ZNF202, SFT2D2, NOCT, FXYD1, IRGC, WIZ, GIN1, CEMP1, TINF2, LINC03124, FAM66D, CLEC4E, COL3A1, RPL29, LINC00652, UCP3, ATP2B4, IGHG1, LTB, MGAT4C, PPP1R12B, MTHFR, OR10C1,
APTX, FN1, RASSF7, ZNF248, SYDE1, ARHGAP24, MELTF, UQCR11, HOXC6, MITF, CBX1, BCL2L13, ZNF764, ALS2CL, PCSK7, MTMR11, BAZ2A, PSMD2, MON2, AQP6, MCPH1, CEACAM3, PRR34, CTDSP1, ZKSCAN3,
IRF3, KRT36, MAP7D3, ST8SIA2, HOXB5, FAM149B1, RMND5B, PLPP1, CYREN, RNF121, HSPA12A, TASOR, NHLH1, PPP3CB, TPST2, TNFSF12, ALOX12B, SPDL1, POPDC2, MTMR3, THTPA, EIF4G3, TCF12, ILKAP, ZNF75D,
TRIM23, SLC66A1, CORO7, CD44, TEP1, ZNRF4, TAF6, ZNF276, TAFAZZIN, HERC3, UBOX5, OR5I1, APAF1, ZSWIM1, MED16, GOLGA1, TRIM10, TSPAN15, PIGL, OR1A1, OXA1L, NEK1, HEMK1, CENPB, AP4S1,
C13ORF41, FBXO9, GPR31, RBM5, TIAM1, JADE2, GSTP1, RPS6KB2, NAGLU, FRS3, GOLGA2P5, BBS7, RASSF8, HIVEP3, IL3, SNUPN, KANK3, SUN2, TEDAR, TOLLIP, CBX5, ZNF688, SRPX2, NOL9, L2HGDH,
SLC13A4, MUS81, JPH2, USP21, NCKIPSD, AIP, ABI2, RFPL3, ARHGEF28, RFPL2, CHRNA6, SERPINF1, TMEM59L, SEC22A, FAM89B, USP16, MRC2, PADI4, FAF2, DGCR11, GOLGA2, KLF8, KRTAP5-9, CLTB, HNF1B,
PTCD1, MAL, CNGB3, TSPO2, GLB1L, SLC39A9, SH3TC2, CENPO, ST8SIA3, HLA-DRB6, CDC25C, MPV17, TMEM222, EIF4EBP2, JMJD6, TRIP11, GOLGA4, TTI2, RPLP1, VRK2, C3, RASA1, PARVA, LOC81691, YY2,
TAGLN, AASS, LARP7, MRPL48, DHX58, NVL, RPS7, CTSK, CALU, SLC1A5, ZNF133, WSB1, GREB1L, STRA6, USP32, RHBDD3, DAPK2, COQ7, TMEM41B, NFS1, GPRIN2, AKTIP, DUS4L, WDR5B, VWA7,
TADA3, KDM4C, MICAL1, KRT8P12, CYB5A, BLOC1S1, SIRPG, GAB1, SLC35F6, ATXN7L1, SELL, RPL27, SLC7A8, RGCC, TUBA1A, DDAH1, SLC6A5, SH3PXD2A, STYXL1, ORC5, VPS52, MPL, RECQL5, PAGR1, CFAP70,
PITX3, NIF3L1, LOC100507284, TCP11L1, AAGAB, PSG11, ADAM19, RHOD, ECH1, HTR1D, LCE2B, HDDC2, ADRB3, HTATSF1, HIRIP3, UBXN4, SCN10A, DNMT3L, DPYSL2, PHLDA1, EPYC, DCP2, FOXL2, CPA4, XPO4,
PRAMEF11, LOC284244, SMPD1, TUBB3, ZMYM6, PHLPP2, DNAJB12, MYO1D, DIO2, IDE, SSNA1, SIRT3, MMP13, CRLF2, AK1, TCP10L3, P2RX4, SRCAP, BDNF, ST14, PCDHGB5, CD63, C3orf18, CKAP4, ARMCX4,
FLJ20712, PIN1P1, NABP1, KLK11, DNM2, RAX, RPS3A, ACTA1, SSH3, HUS1, MUC3B, GJA8, MMP19, AAK1, MRAS, CLTC, RENBP, RORB, GUCA1B, RPE, ZNF286A, ABHD8, TRIOBP, ERAP2, PRRG2

Set: PRKCZ knockdown 96h HEPG2
